# autism spectrum disorder DOID-0060041 human GSE7329 sample 1034

Organism: Homo sapiens
Source: Enrichr library Disease Perturbations from GEO
Set type: genes differentially expressed in disease samples or models against controls
Resource: http://www.ncbi.nlm.nih.gov/geo/

Up-regulated or higher (292):
ABCG4, ACKR3, ACSS3, ADH4, ADM, AFAP1L2, AFDN, AKAP4, AMPD3, ANKRD33B, ANKRD34A, APOLD1, ARHGAP28, ARHGAP44, ARL14, ASB2, ATP4A, ATP4B, ATP6V1G3, ATRNL1, BAG3, BASP1, BEND2, BEX1, BEX2,
BIRC3, BSN, C1orf54, CABS1, CATX-1, CCDC185, CCDC74B, CCL17, CCL22, CCNB3, CCT6B, CD1C, CD1D, CDH1, CDKL5, CDKN2D, CETP, CFAP47, CGREF1, CHST9, CIMIP5, CLDN14, CLIC2, CLIC6, CLYBL,
CMKLR1, CNIH3, CPB2, CREB5, CRISPLD1, CRNDE, CRTAM, CSF1R, CSF2, CWH43, CYB5R2, CYP1B1, CYP4F22, DAGLA, DAPK2, DENND5A, DKFZP564C152, DKFZP586K1520, DMKN, DNAJC12, DNAJC18, DNAJC5B, DSCAML1, DSG4, DUXAP8,
EBLN3P, ECEL1P2, ECSCR, EDAR, EGR2, EGR3, ELL3, ENOX1, ERAP2, ETNPPL, EVC2, EXPH5, FA2H, FAAH2, FAM161A, FAM167A, FAM216B, FAM89A, FANK1, FBP2, FLJ40712, FLVCR1-DT, G0S2, GAA, GALM,
GBP4, GFPT2, GHSR, GIMAP1, GIMAP4, GIMAP5, GIMAP7, GKN2, GLYATL1, GOLGA6L1, GPER1, GPR157, GRB14, GRHPR, GRIK1-AS2, GSTA5, GZMA, H4C13, H4C2, H4C4, HAO2, HCK, HECW2, HEYL, HILPDA,
HLA-DPB2, HLF, HNRNPLL, HOXC13, HOXD8, IGFBP2, IGSF10, IL13RA1, IL1B, IL23A, IL2RA, IL7R, ITGA1, IVL, JAKMIP1, JAM2, KIAA0087, KIAA1210, KIAA1549L, KIF26B, KIF5C, KLF7, KLHL6, KLRG2, KRTAP4-8,
LAMB3, LAMP3, LARGE1, LEF1, LGALSL, LIAT1, LILRB3, LINC00475, LINC01121, LINC01312, LIPC, LMO2, LOC100126784, LOC100133091, LOC100233156, LOC100507630, LOC101060091, LOC101929384, LOC401433, LOC403312, LOC644450, LRIG3, LRP4, LYLDT1, LYRM9,
MDGA1, MESTIT1, MFSD6L, MIA, MMP20, MMP7, MROH2A, NAPSA, NAPSB, NBPF11, NBPF19, NEUROG2, NEXN, NID2, NLRP8, NOD2, NOTCH2, NPNT, NRG2, NT5C1B, OR2T8, OR3A1, OR7D2, P2RY1, P3H2,
P4HA2, PAG1, PAQR8, PBX4, PDGFRL, PDHA2, PITPNC1, PLAAT2, PLAAT3, PLAG1, PLEKHA1, PLEKHF2, PRRT3, PRRX2, PTK2, RAB17, RAB20, RAB3C, RASSF4, RDM1, RGL4, RMDN2, ROBO1, RSPH1, RYR2,
S100A7A, SAXO2, SEL1L3, SEPTIN14, SERPINA13P, SERPINB10, SERPINB12, SERPINB2, SETBP1, SHE, SHROOM3, SLC13A3, SLC16A3, SLC18A2, SLC2A14, SLC35G3, SLC6A11, SMIM3, SMO, SNN, SOCS2, SPATA31A7, SPINK13, SPINT2, STAG3,
STAR, STXBP5L, SV2B, SYBU, TACSTD2, TCAM1P, TCF7, TESC, TIAM2, TMEM132A, TMEM200A, TMEM204, TMPRSS11F, TNFAIP2, TNFRSF8, TNFSF11, TNS4, TPRG1, TRBV5-4, TRERF1, TRIM52-AS1, TRPC4, TSPAN11, TSPYL5, TTTY6,
TUBB2B, UBD, UBN2, UNC13C, UNQ6494, USP27X, UTS2, VASN, VIP, WDR11-DT, XKR4, XYLT1, ZFHX4, ZFHX4-AS1, ZG16B, ZNF239, ZNF847P

Down-regulated or lower (308):
ABCC12, ACP3, ACSBG1, ACTN1, ACTN3, ADAM18, ADCY6, ADD3, ADORA2B, ADRB2, AGTR2, ALDH2, ALDH7A1, AMBP, APBB2, AREG, ARL4A, ARRB1, ATOSA, ATP2B2-IT2, B4GALT3, BAMBI, BEND5, BEND6, BEX3,
BRCA2, BTBD3, C12orf42, C2orf78, CA2, CARMIL1, CCDC144BP, CCDC198, CCL23, CCL3, CCL3L3, CD160, CD27, CD96, CEBPD, CEP70, CHL1, CHST12, CKAP4, CLDN10, CLDN23, CLEC4D, CLEC4E, CNKSR3, CNN3,
CNTFR, COL9A3, CRIM1, CSRP2, CST3, CST5, CT45A1, CTDSPL, CTRB1, CXCL10, CYAT1, CYP2J2, CYP7B1, DCAF15, DCDC2, DDC, DEFB114, DLGAP1, DNASE1L3, DPP4, EDNRB, ENC1, EPHB1, EPS8, ERICH5,
ERLN, FAM47E, FAR2, FARP1, FCRL5, FFAR1, FICD, FLRT3, FMR1, FNIP2, FXYD2, FZD2, GABRA3, GAL3ST1, GALNT14, GAREM1, GAS2, GMPR, GPM6B, GPR18, GPR34, GPT2, GRAMD2B, GSTT2, GTSF1,
GUCY2F, H1-0, H1-2, H1-3, H1-4, H2AC12, H2AC14, H2AC16, H2AC25, H2AC7, H2AC8, H2BC10, H2BC12, H2BC13, H2BC14, H2BC17, H2BC3, H2BC4, H2BC6, H2BC7, H2BC8, H2BC9, H3C14, H3C4, H3C7,
HACD1, HBD, HOOK1, ID2, IFI27, IFI44, IFNG, IFTAP, IGF2BP1, IGHA1, IGHD, IGHM, IGHV3-30, IGHV3-48, IGHV4-31, IGK, IGKC, IGKV1-5, IGKV1D-13, IGKV1D-8, IGKV3-20, IGLV1-44, IGLV6-57, IL10RB-DT, IL33R,
IL9, IPCEF1, IRS1, ISG15, ITM2B, JAML, JAZF1, JCHAIN, KBTBD6, KCTD15, KIF1B, KIF25, KLHL34, KRT81, LAD1, LAG3, LAMB1, LAMP5, LAX1, LGALS3, LIN7A, LINC00189, LINC00937, LIPH, LOC100422737,
LOC101927811, LOC101927948, LOC440040, LOC728743, LRRC1, LRRC4, LRRC4C, LRRK2, LRRN1, MAN2A1, MAP1B, MARVELD1, MCTP1, MGC16025, MIX23, MLC1, MORC4, MT1B, MT1F, MT1G, MT1H, MT1M, MT1X, MT2A, MYO10,
MYO6, NAA60, NACC2, NCF4, NCOA1, NDFIP1, NDN, NHERF1, NLRP10, NQO1, NSG1, OGFRL1, OSM, P2RY2, PALLD, PCDHB3, PDGFD, PECAM1, PIERCE2, PITX1-AS1, PITX2, PLAC8, PLBD1, PLS1, PLXDC2,
POMC, PPIC, PPP1R26, PRDM1, PRICKLE1, PRTFDC1, PTPN13, PYGL, RAET1E-AS1, RAPGEF5, RASL10B, RASSF6, RBMS1, RFPL4B, RGS13, RGS20, RHOU, RIMS3, RRM2, S100A8, S1PR1, SAMHD1, SASH1, SBF1, SCARB2,
SCML1, SELL, SFTPD, SIPA1L2, SLC16A6, SLC27A2, SLC9C2, SLCO2B1, SLCO4C1, SMR3A, SNTB1, SORBS2, SORBS3, SPARCL1, SPATS2L, SPRED1, SPRY2, SRD5A3, SRSF6, STARD8, STEAP1, STEAP2, STYK1, SYNM, SYTL1,
SYTL3, TBL1Y, TBX15, TDO2, TENT5A, TENT5C, TEX19, TFAP2B, TGFB1, TGFB2-OT1, TGFBI, TIMD4, TJP1, TMEM184B, TMTC1, TNN, TOM1L1, TREML2, TRH, TSPAN5, TTTY20, UCP2, UGT2B10, UGT2B11, UGT2B15,
UGT2B17, VIM, WASH2P, XRRA1, YIPF3, ZFP36, ZNF114, ZNF483

Study: GSE7329
